# CPC019 MCF7 24H-BRD-K58479490-10.0

Organism: Homo sapiens
Source: Enrichr library LINCS L1000 Chem Pert
Set type: genes differentially expressed after treatment with a drug or compound
Resource: https://clue.io/

Up-regulated or higher (75):
- AASS (aminoadipate-semialdehyde synthase)
- ABCF2 (ATP binding cassette subfamily F member 2)
- ACAA2 (acetyl-CoA acyltransferase 2)
- ADCYAP1 (adenylate cyclase activating polypeptide 1)
- ADH5 (alcohol dehydrogenase 5 (class III), chi polypeptide)
- ADRA1A (adrenoceptor alpha 1A)
- ALPG (alkaline phosphatase, germ cell)
- ANGEL2 (angel homolog 2)
- APOE (apolipoprotein E)
- ASRGL1 (asparaginase and isoaspartyl peptidase 1)
- ATP6V0E1 (ATPase H+ transporting V0 subunit e1)
- B9D2 (B9 domain containing 2)
- BHLHE40 (basic helix-loop-helix family member e40)
- BRD3OS (BRD3 opposite strand)
- CALU (calumenin)
- CAPRIN1 (cell cycle associated protein 1)
- CARMIL1 (capping protein regulator and myosin 1 linker 1)
- CBLL1 (Cbl proto-oncogene like 1)
- CCDC144A (coiled-coil domain containing 144A)
- CCL25 (C-C motif chemokine ligand 25)
- CCNA2 (cyclin A2)
- CCND2 (cyclin D2)
- CDC20 (cell division cycle 20)
- CEP104 (centrosomal protein 104)
- CEP68 (centrosomal protein 68)
- CFH (complement factor H)
- CLCNKB (chloride voltage-gated channel Kb)
- CLEC11A (C-type lectin domain containing 11A)
- CLU (clusterin)
- COL2A1 (collagen type II alpha 1 chain)
- CSF3R (colony stimulating factor 3 receptor)
- DNAH6 (dynein axonemal heavy chain 6)
- DNMT3L (DNA methyltransferase 3 like)
- DPM2 (dolichyl-phosphate mannosyltransferase subunit 2, regulatory)
- DPT (dermatopontin)
- DUSP22 (dual specificity phosphatase 22)
- EI24 (EI24 autophagy associated transmembrane protein)
- ENSA (endosulfine alpha)
- FBXL12 (F-box and leucine rich repeat protein 12)
- FIS1 (fission, mitochondrial 1)
- FOXC2 (forkhead box C2)
- GAPDH (glyceraldehyde-3-phosphate dehydrogenase)
- GHR (growth hormone receptor)
- GNAT1 (G protein subunit alpha transducin 1)
- GTPBP8 (GTP binding protein 8)
- HIC2 (HIC ZBTB transcriptional repressor 2)
- HSD17B11 (hydroxysteroid 17-beta dehydrogenase 11)
- ID4 (inhibitor of DNA binding 4)
- IDH2 (isocitrate dehydrogenase (NADP(+)) 2)
- IFNGR1 (interferon gamma receptor 1)
- INVS (inversin)
- KDM4C (lysine demethylase 4C)
- MARS1 (methionyl-tRNA synthetase 1)
- MIA2 (MIA SH3 domain ER export factor 2)
- MTCL2 (microtubule crosslinking factor 2)
- NEU2 (neuraminidase 2)
- NOTCH1 (notch receptor 1)
- NPTN (neuroplastin)
- NR0B1 (nuclear receptor subfamily 0 group B member 1)
- NR0B2 (nuclear receptor subfamily 0 group B member 2)
- OPRM1 (opioid receptor mu 1)
- PLS1 (plastin 1)
- PNP (purine nucleoside phosphorylase)
- PROS1 (protein S)
- PTK2B (protein tyrosine kinase 2 beta)
- RASGRF1 (Ras protein specific guanine nucleotide releasing factor 1)
- RNF34 (ring finger protein 34)
- SNCA (synuclein alpha)
- STK10 (serine/threonine kinase 10)
- TADA3 (transcriptional adaptor 3)
- TM4SF1 (transmembrane 4 L six family member 1)
- TRIM13 (tripartite motif containing 13)
- UGT8 (UDP glycosyltransferase 8)
- ULK2 (unc-51 like autophagy activating kinase 2)
- ZNF783 (zinc finger protein 783)

Down-regulated or lower (64):
- ABHD17A (abhydrolase domain containing 17A, depalmitoylase)
- ACTB (actin beta)
- ADAM3A (ADAM metallopeptidase domain 3A (pseudogene))
- ADAM5 (ADAM metallopeptidase domain 5 (pseudogene))
- ADAMTS9 (ADAM metallopeptidase with thrombospondin type 1 motif 9)
- ADCY1 (adenylate cyclase 1)
- ALOX12 (arachidonate 12-lipoxygenase, 12S type)
- AMD1 (adenosylmethionine decarboxylase 1)
- ANKLE2 (ankyrin repeat and LEM domain containing 2)
- ANKRD36BP2 (ankyrin repeat domain 36B pseudogene 2)
- ANXA3 (annexin A3)
- APBA2 (amyloid beta precursor protein binding family A member 2)
- APP (amyloid beta precursor protein)
- ARL1 (ARF like GTPase 1)
- ATP6V1D (ATPase H+ transporting V1 subunit D)
- ATP8B4 (ATPase phospholipid transporting 8B4 (putative))
- BCAR3 (BCAR3 adaptor protein, NSP family member)
- BCL6 (BCL6 transcription repressor)
- BID (BH3 interacting domain death agonist)
- C8orf44 (chromosome 8 putative open reading frame 44)
- CACNG2 (calcium voltage-gated channel auxiliary subunit gamma 2)
- CADM4 (cell adhesion molecule 4)
- CDHR5 (cadherin related family member 5)
- CDX1 (caudal type homeobox 1)
- CES3 (carboxylesterase 3)
- CHD9 (chromodomain helicase DNA binding protein 9)
- CHI3L1 (chitinase 3 like 1)
- CLDN11 (claudin 11)
- CMA1 (chymase 1)
- CNOT4 (CCR4-NOT transcription complex subunit 4)
- COPB2 (coat protein complex I subunit beta 2)
- DCAKD (dephospho-CoA kinase domain containing)
- DDOST (dolichyl-diphosphooligosaccharide--protein glycosyltransferase non-catalytic subunit)
- DNAJC1 (DnaJ heat shock protein family (Hsp40) member C1)
- DUSP3 (dual specificity phosphatase 3)
- DUSP4 (dual specificity phosphatase 4)
- EED (embryonic ectoderm development)
- EIF4EBP1 (eukaryotic translation initiation factor 4E binding protein 1)
- ERBB2 (erb-b2 receptor tyrosine kinase 2)
- EXOSC5 (exosome component 5)
- FKBP4 (FKBP prolyl isomerase 4)
- FLJ11292
- FOLH1 (folate hydrolase 1)
- GABRA4 (gamma-aminobutyric acid type A receptor subunit alpha4)
- GPX7 (glutathione peroxidase 7)
- GRIN2C (glutamate ionotropic receptor NMDA type subunit 2C)
- GUCY1A2 (guanylate cyclase 1 soluble subunit alpha 2)
- HADHB (hydroxyacyl-CoA dehydrogenase trifunctional multienzyme complex subunit beta)
- HAND2 (heart and neural crest derivatives expressed 2)
- HCG4 (HLA complex group 4)
- INPP1 (inositol polyphosphate-1-phosphatase)
- JMJD6 (jumonji domain containing 6, arginine demethylase and lysine hydroxylase)
- KHDC4 (KH domain containing 4, pre-mRNA splicing factor)
- KIF14 (kinesin family member 14)
- LAGE3 (L antigen family member 3)
- LSR (lipolysis stimulated lipoprotein receptor)
- MYL9 (myosin light chain 9)
- RALA (RAS like proto-oncogene A)
- RPS6 (ribosomal protein S6)
- SACK1E (scaffolding CK1 anchoring protein E)
- SATB1 (SATB homeobox 1)
- STAT5B (signal transducer and activator of transcription 5B)
- TGFBR2 (transforming growth factor beta receptor 2)
- TXNL4B (thioredoxin like 4B)
